# XBP1 OE MOUSE GSE6980 CREEDSID GENE 1507 DOWN

Organism: Mus musculus (genes given as human orthologs)
Source: ChEA3 benchmark signatures
Content: genes that go down after a single transcription factor is knocked out, knocked down or overexpressed (GEO study)

Genes (160):
ACAP1, ACTB, ACTG1, ARGLU1, ARHGDIB, ATP2A3, B3GNT5, BACH2, BANK1, BLK, BLNK, BTG1, BTG2, BTK, BTLA, CABLES2, CCM2, CCNL1, CCR6, CD180, CD19, CD22, CD24, CD37, CD38,
CD52, CD55, CD72, CD74, CD79A, CD79B, CD83, CIITA, CLEC2L, CORO1A, CR2, CTSH, CTSZ, CXCR5, CYB561A3, DALRD3, DDX17, DDX5, DNAJC7, DOK3, DUSP2, EEF1A1, EEF2, EIF4A2, ELL3,
FAM43A, FAU, FCGR2B, FCMR, FCRL1, FCRLA, FGD2, FOS, FOXP1, FUS, GGA2, GIMAP6, GIMAP8, GPR18, H3-3A, H3-3B, HELZ2, HHEX, HNRNPA2B1, HNRNPH1, HVCN1, IGLC2, IRAG2, IRF8, ITPR3,
JUND, LENG8, LIMD1, LMO2, LRRK2, LTB, LY6D, LY86, MALAT1, MALT1, MAP4K1, MEF2C, MIF4GD, MIR142, MKNK2, MS4A1, MYLIP, MYO1C, MZB1, NAPSA, NCF4, NEIL1, NIBAN3, PABPN1, PLAC8,
PLD4, POLD4, POU2AF1, PPIA, PRKCB, PTMA, PTP4A3, PTPN6, PXDC1, PXK, RABEP2, RACK1, RALGPS2, RASGRP3, RPL10A, RPL12, RPL13A, RPL17, RPL19, RPL26, RPL27A, RPL28, RPL3, RPL32, RPL4,
RPL6, RPL7A, RPLP0, RPS2, RPS24, RPS5, S1PR1, SASH3, SERP1, SFPQ, SH3BGRL3, SHISA5, SIPA1, SLC22A16, SMIM14, SNN, SNX2, SNX8, SPIB, SRPK3, SRSF5, STT3B, SWAP70, SYK, SYVN1,
TBC1D10C, TLR1, TNFRSF13B, TNFRSF13C, TPT1, UNC93B1, XIST, ZBTB18, ZFP36, ZFP36L1
